Gene list: Catabolism Sensitizes Antiandrogen Blockade GSE83547 1
Species: Homo sapiens
Database: Enrichr library RNAseq Automatic GEO Signatures Human
Study: GSE83547
Set type: genes differentially expressed between conditions of a GEO RNA-seq study

Up-regulated or higher (249):
AACSP1, AAK1, ABCA12, AC005077.14, AC093616.4, ACACA, ACADS, ACP3, ACTBP11, ADAM10, ADAMTS1, ADRA2A, AFDN, AIDA, AJM1, AL589743.1, ALAD, ANO7, APLP2, APOBEC3F, ARFGEF3, ARHGAP45, ARID1B, ARID4B, ARPC3,
ASS1, ATG2A, B4GALT5, BLTP3B, BMPR1B, BROX, BTBD9, C1orf122, CASP8AP2, CCDC90B, CCSER2, CD27, CDC42EP1, CDC42SE2, CDYL2, CENPN, CENPV, CERT1, CNGB3, COL6A1, COLQ, CPEB2, CPLANE1, CPT1C, CREB3L4,
CRELD1, CYB5R1, CYP39A1, DAAM1, DCBLD2, DGKB, DHCR24, DIP2A, DNASE2B, DOP1B, DPP4, DUXAP9, DYNC1I1, EIF4G3, ELAVL2, EPHA7, EPS15, ETV1, EZR, FAM117B, FAXC, FBXO6, FGFRL1, FMOD, FNBP1,
FRK, GALNT10, GGPS1, GINM1, GLYATL1, GNPTAB, GOLGA2, GSAP, GSTA4, GULP1, HEMK2, HES6, HFE, HIP1, HPN, HPR, IFI35, IFNAR1, IL17RC, INHBB, ISYNA1, ITPRIPL2, IVD, JADE2, KCNMA1,
KDM7A, KIAA0513, LA16C-3G11.7, LGALS3BP, LONRF1, LPCAT1, LRBA, LRP4, LRRC56, LRRC7, LYPLAL1, LYRM2, MAGEA10, MAGEC1, MAP3K7, MBNL2, MBTPS1, MCM3AP, MDN1, MEA1, MEMO1P1, MGAT4B, MIA3, MIB1, MME,
MMEL1, MMP24OS, MORC3, MRPS6, MT1G, MYH14, MYO5A, NAPRT, NBEAP1, NCAM2, NCOA2, NCOA3, NLGN4X, NMB, NRG4, NT5C2, OPHN1, ORC3, PACS1, PALMD, PANX2, PARP10, PCDH1, PCNT, PEX11B,
PHIP, PHTF1, PIGQ, PILRB, PITPNM1, PLAGL1, PLBD2, PLCH2, PLPP2, PLXDC2, PLXNA1, PLXNB3, PNMA1, PNMA3, PPFIA2, PPL, PPM1H, PPP1R12B, PRPF3, PTPN20, PTPRK, PTTG1IP, QKI, RAB15, RAB3GAP2,
RAB5B, RALGPS2, RAPGEF2, RARS2, RASSF8, RDH12, RNF11, RNF212, RNF224, RNGTT, RO60, RP11-124L9.2, RP11-496I2.5, RP11-848G14.2, RP3-382I10.7, RPS6KA6, RPS9P1, RSPH1, SAGE1, SASH1, SAT1, SCFD1, SELENOP, SEMA4G, SERAC1,
SGSH, SH3BGRL, SHC3, SHROOM1, SLC26A1, SLC34A3, SLC4A4, SMIM11, SNN, SNX14, SNX3, SOCS2, SP100, SPOCK1, SPON2, STAG3L5P, STOX2, SYNJ2BP, SYNRG, SYT7, SYTL2, TAOK3, TATDN3, TCEA3, TESK2,
TFPT, TJP1, TMBIM4, TMEM181, TMEM42, TMEM50B, TMEM63A, TMEM63B, TOR1AIP1, TPR, TRGC1, TULP3, TULP4, UBE2J1, USP54, UTRN, VAT1, XKR6, YAP1, ZBED10P, ZBTB37, ZC3H12A, ZFHX3, ZNF608

Down-regulated or lower (250):
ACO2 ACTR3B ADD3 ADPRHL1 AL513122.2 ALOXE3 ANGEL1 APLN APLP1 APOD ARMCX4 ASB1 ASTN1 ATP8B2 BAMBI BMP6 BRDT BTG1 CACHD1 CBR4 CCDC74A CCDC74B CCR4 CDCA7L CERK
CFL2 CIMAP3 CLDN3 CLIP4 CLU CNKSR3 CNNM1 CNTN3 COL20A1 COL5A1 COMMD6 COQ9 CPT1A CTC-308K20.3 CTRL CWH43 CXCL12 CXCR5 CYB5R2 CYP7A1 CYRIA DAPK1 DDX20 DDX28 DDX53
DEGS2 DHRS2 DLEU1 DNM3 DOC2GP DPYSL3 DSC2 DUS2 EIF3L ENDOD1 EPHA3 ERI1 ESD EXOSC8 EXPH5 EYA2 FAM13A FAM197Y3 FAM197Y8 FAM20C FAM216A FAM231D FHOD3 FMR1 FRY
FZD2 GABRE GAGE12F GAGE12G GAGE12J GAGE13 GAGE2E GASK1B GCOM1 GINS4 GLDC GLIPR1L2 GLIS2 GLS GPD2 GPR161 GSTM3 GTF3C2 H2AC11 H3C14 H3C15 H4C14 HADH HES1 HLA-DRA
HLA-DRB6 HLF HS6ST2 HYLS1 IGFBP2 IGFBP5 IL12B INSIG1 INTS10 JPH1 KBTBD7 KCND2 KCNH2 KCNK1 KCNQ5 KCNS3 KCNU1 KLF1 KRTCAP3 LACTB2 LAMB1 LDLRAD4 LEPROTL1 LONRF3 LOX
LPAL2 LPL LTBP1 LXN LYPD6 MAJIN MAOA MAP1LC3A MAS1 MEST MFHAS1 MFSD6L MICAL2 MIGA2 MLKL MUTYH NAT1 NAV1 NDRG2 NECTIN3 NEFH NEK2P2 NEURL1B NFATC4 NIP7
NIPSNAP1 NPPC NPR3 NREP NRM NRXN3 NUDT8 NUFIP1 NUP93 OSBPL3 P3H2 PAGE1 PCGF5 PDE4D PDS5B PEG3 PGBD1 PHLDA1 PNLIPRP3 PPP1R14C PRAME PRDX4 PTCH1 PTGFRN PTK2B
PURA QNG1 RASSF2 RCN3 RNASEH2B RNF113A RNLS RP11-343C2.11 RP11-598P20.5 RP11-676B18.2 RSPH14 SALL2 SCNN1G SDCBP2 SERPINE2 SH2D3A SH2D4A SH3RF2 SINHCAF SLC18B1 SLC22A3 SLC27A2 SLC39A14 SLC6A17 SMARCD3
SMIM3 SMYD2 SOHLH2 SPART SPATA18 SPATA6 SPICE1 SPTB SSX2 SSX2B ST7 STING1 STK17B STON2 STXBP5L SYCE2 TENT5C TLCD5 TMEM100 TMSB15A TMSB15B TNFRSF19 TNS3 TOP2A TPT1
TRIM35 TRPM8 TSPAN12 TSPAN4 TSPY1 TSPY2 TSPY4 TSPY6P TSPY8 TTLL6 TUBB4A TUBBP1 UBE2E3 UTP4 VANGL2 VWA8 XAGE1B ZIK1 ZIM2 ZNF135 ZNF174 ZNF488 ZNF560 ZNF763 ZNF785
